Gene set: CPC006 MDST8 6H-BRD-K57080016-80.0
Species: Homo sapiens
Database: Enrichr library LINCS L1000 Chem Pert
Set type: genes differentially expressed after treatment with a drug or compound
Resource: https://clue.io/

Up-regulated or higher (89):
- ACO2 (aconitase 2)
- ADAMTS2 (ADAM metallopeptidase with thrombospondin type 1 motif 2)
- ADH5 (alcohol dehydrogenase 5 (class III), chi polypeptide)
- ADRA2A (adrenoceptor alpha 2A)
- ADRA2B (adrenoceptor alpha 2B)
- AGK (acylglycerol kinase)
- AICDA (activation induced cytidine deaminase)
- AKR7A2 (aldo-keto reductase family 7 member A2)
- ANGEL2 (angel homolog 2)
- ANKRD12 (ankyrin repeat domain 12)
- AP3S2 (adaptor related protein complex 3 subunit sigma 2)
- ARPC4 (actin related protein 2/3 complex subunit 4)
- ASCL1 (achaete-scute family bHLH transcription factor 1)
- ASPN (asporin)
- ATP2C1 (ATPase secretory pathway Ca2+ transporting 1)
- ATP6V1C1 (ATPase H+ transporting V1 subunit C1)
- ATXN7L1 (ataxin 7 like 1)
- BLOC1S1 (biogenesis of lysosomal organelles complex 1 subunit 1)
- BNC2 (basonuclin zinc finger protein 2)
- BTF3P11 (basic transcription factor 3 pseudogene 11)
- CALM1 (calmodulin 1)
- CASKIN2 (CASK interacting protein 2)
- CCDC25 (coiled-coil domain containing 25)
- CCNC (cyclin C)
- CD33 (CD33 molecule)
- CD6 (CD6 molecule)
- CD81 (CD81 molecule)
- CDH2 (cadherin 2)
- CGREF1 (cell growth regulator with EF-hand domain 1)
- CHML (CHM like Rab escort protein)
- CLEC16A (C-type lectin domain containing 16A)
- CLN3 (CLN3 lysosomal/endosomal transmembrane protein, battenin)
- CMPK1 (cytidine/uridine monophosphate kinase 1)
- COPS8 (COP9 signalosome subunit 8)
- COQ8A (coenzyme Q8A)
- COX7A2 (cytochrome c oxidase subunit 7A2)
- CPNE3 (copine 3)
- CRB1 (crumbs cell polarity complex component 1)
- CREB3L1 (cAMP responsive element binding protein 3 like 1)
- CYLD (CYLD lysine 63 deubiquitinase)
- DENR (density regulated re-initiation and release factor)
- DPY19L2P2 (DPY19L2 pseudogene 2)
- DPYD (dihydropyrimidine dehydrogenase)
- DSG2 (desmoglein 2)
- DTL (denticleless E3 ubiquitin protein ligase adapter)
- EP300 (EP300 lysine acetyltransferase)
- ERG28 (ergosterol biosynthesis 28 homolog)
- ERLIN1 (ER lipid raft associated 1)
- FOXM1 (forkhead box M1)
- FRZB (frizzled related protein)
- GABBR2 (gamma-aminobutyric acid type B receptor subunit 2)
- GFPT1 (glutamine--fructose-6-phosphate transaminase 1)
- GPRASP3 (G protein-coupled receptor associated sorting protein family member 3)
- GTF2E2 (general transcription factor IIE subunit 2)
- HESX1 (HESX homeobox 1)
- HIGD1B (HIG1 hypoxia inducible domain family member 1B)
- HSPH1 (heat shock protein family H (Hsp110) member 1)
- IFNA2 (interferon alpha 2)
- IGHM (immunoglobulin heavy constant mu)
- IL1R1 (interleukin 1 receptor type 1)
- IL22RA1 (interleukin 22 receptor subunit alpha 1)
- KCNK5 (potassium two pore domain channel subfamily K member 5)
- LRPAP1 (LDL receptor related protein associated protein 1)
- LSM14A (LSM14A mRNA processing body assembly factor)
- MAP2K2 (mitogen-activated protein kinase kinase 2)
- MBNL2 (muscleblind like splicing regulator 2)
- MEIS3P1 (Meis homeobox 3 pseudogene 1)
- MELK (maternal embryonic leucine zipper kinase)
- MTMR7 (myotubularin related protein 7)
- NAV2 (neuron navigator 2)
- NBR1 (NBR1 autophagy cargo receptor)
- NCR3 (natural cytotoxicity triggering receptor 3)
- NPHP4 (nephrocystin 4)
- NPY (neuropeptide Y)
- NRG1 (neuregulin 1)
- PKP3 (plakophilin 3)
- PLK1 (polo like kinase 1)
- PTPRF (protein tyrosine phosphatase receptor type F)
- RRN3 (RNA polymerase I transcription factor RRN3)
- SKIC2 (SKI2 subunit of superkiller complex)
- SNX6 (sorting nexin 6)
- SOX4 (SRY-box transcription factor 4)
- TMEM258 (transmembrane protein 258)
- TMEM97 (transmembrane protein 97)
- TRAPPC3 (trafficking protein particle complex subunit 3)
- TRIB3 (tribbles pseudokinase 3)
- ZNF821 (zinc finger protein 821)
- ZNF862 (zinc finger protein 862)
- ZNHIT2 (zinc finger HIT-type containing 2)

Down-regulated or lower (72):
AGL, AKR1B1, ALG12, ALX3, AMACR, ANKRD2, ARHGAP33, ASMTL, ATXN2L, BHLHE40, CA4, CCL17, CDC40, CDK5R1, CEP76, CHD8, CLCNKB, CLN8, CTNNAL1, CTSE, DBI, DCUN1D4, DDX4, EIF5A, EN2,
EPHA3, FAM149A, FAM149B1, FAM153A, FGF5, GDPD5, GTF3C2, HBB, HDAC6, HEBP1, HLA-DMA, HLA-DRA, HLF, HLTF, HTR5A, IMPG1, IQSEC3, ITFG2, KRT31, LAMB4, LINC01565, MBOAT7, MTMR8, NALF1, NCK2,
NOP14-AS1, NRXN2, NUP62, OPRM1, P4HTM, PAX8, PGM1, PLEKHH3, PRPF18, PUF60, RREB1, RUVBL1, SH3BP5, SLC26A1, SLC5A6, SMNDC1, SOX11, TBP, TJP1, TMT1A, UTP25, XRCC4
